CPC013 HA1E 6H-BRD-K06765193-10.0
Homo sapiens, Enrichr library LINCS L1000 Chem Pert

Set type: genes differentially expressed after treatment with a drug or compound
Resource: https://clue.io/

Up-regulated or higher (97):
ADAMTS8, ADH5, AGER, ALDH3A1, ARHGAP19, ARHGAP22, ARHGAP26, ARHGAP33, ARHGAP35, ATP5MJ, AURKA, BAZ2A, BSPRY, CA4, CD44, CEP104, CLCNKB, COL1A1, COLQ, DICER1, DNAAF11, DPF2, DSG2, DTL, DTNA,
DVL1, EHD2, EHD4, ELAC2, EN1, EPS15, FBLN1, GABBR2, HDAC6, HNF4G, HSP90B1, HSPG2, HSPH1, HTR3A, HUNK, IFT81, IGLL1, ITGA2B, ITGBL1, ITPK1, KDM4A, KLHL26, KRT6A, L1CAM, LAP3,
LARP7, LMO4, LSM14A, MELK, MPIG6B, MSX1, NABP1, NFIB, NOX4, NPM1, NPTN, NPTX1, NR0B1, NR0B2, NR2E3, NR4A2, NREP, NRG1, NRIP2, NRIP3, OR10H2, PAGR1, PHGDH, PLCB3, PLSCR2,
PMEPA1, PPCDC, PPP2R5B, PTK2B, PTMA, PVALB, RASA1, RIMS2, RNASEH2A, SFI1, SLC22A1, SLC29A1, SYNRG, TAF4, TCF20, TCP10L3, TM4SF1, WASHC3, WFDC8, XK, ZC3H7B, ZNF586

Down-regulated or lower (60):
RECK, ST6GALNAC2, PIK3R4, ARL3, FGFR1, ASAP3, DYNLL1, DDX3X, ARPP19, GGA1, CRYZ, NPEPL1, CLEC1B, CHRNG, EGFR, ATXN7L1, MAPKAPK2, CREB1, ADSL, CYFIP2, CD7, API5, TJP1, KCND3, USP14,
CRNN, DYNC2LI1, CCL18, NGRN, CEACAM5, ALDOA, YBX3, ASGR2, ATP9A, CLEC4M, GOT1, EPHB1, NOC2L, COPB2, CSPG4, RPAP1, BAIAP3, ARHGAP25, CIB2, APOC4, STAT5B, APBB2, FXYD6, TOP2A, LYRM1,
AICDA, CYP2A7, DAXX, FAM50A, CAPRIN2, HRK, SCARB1, DTNB, ADAM28, ARPC2
